# Aniracetam

Organism: Homo sapiens
Source: Enrichr library LINCS L1000 Chem Pert Consensus Sigs
Set type: genes differentially expressed after treatment with a drug or compound
Resource: https://maayanlab.cloud/sigcom-lincs/#/Download

Up-regulated or higher (246):
MCM6, MARCKSL1, EMP3, RNASE6, PLIN1, LPL, PLK1, SSPN, POLR3K, MRPL20, RBP4, OSTM1, DNAJA3, PRKAR2B, GCH1, SELENOW, NDFIP1, LSM6, FKBP1B, GUK1, VBP1, ELK3, GSE1, ACKR3, ARHGDIA,
RCHY1, CXCL9, PRDX4, TMEM126B, MRPL35, TMEM70, HSPA14, NXN, SNX10, MRPL12, SIVA1, SLC25A24, CCNA2, ATF1, CREB1, LGALS2, RPA3, CCDC85B, PPA1, COMP, PODXL, S100A14, MAP7, BMI1, COPS4,
CASP8, CCL20, ADIPOQ, LRRC15, PPP1R1A, TMED5, PROM1, PCYOX1, TIMP3, HDDC2, MZT2A, NHERF1, MYCN, FASTKD3, PECR, PLAC8, SST, TFF2, MALL, GTF2A2, ITGA4, POP4, SAMSN1, SKAP2, FABP4,
NIF3L1, COMMD8, TMX1, KYNU, CCR2, ATP2A3, MFAP3, SPINK2, ARHGAP29, ASPN, AMD1, PEX3, TIMM9, TOR4A, RAD54B, CASP10, CDK1, CBFB, CD36, CD34, DLC1, DUOX2, AMIGO2, BST2, TIMM8B,
CD1D, MRPL39, TM4SF1, PRKD3, FABP7, PSMA3, UBE2E1, CD55, MDFIC, PXMP2, PIEZO1, RAB31, CDCA4, SLC20A1, PSMA2, ABCD3, CAPZA2, CBX3, TNFAIP6, STS, THBS1, CLEC7A, GMFG, ACYP2, ZNF552,
CXCL10, TXNDC9, CNIH4, NOTCH2, GOLT1B, ENPP1, HBB, YME1L1, NPY1R, CPE, DPYD, NOTCH1, SLC5A6, GIMAP6, PSMA4, CLEC2B, DNASE1L3, SNX7, ADGRF5, PTK2B, GPX3, NFATC3, RUVBL1, LSM5, PSMD10,
LSP1, NNMT, CD300A, RPS4Y1, STARD7, NRP1, CCL19, CXCL14, CXCL11, DCTPP1, KRT19, TFF1, BCKDK, RARRES2, DCK, TBC1D9, POLE2, BIRC5, GSTM3, TNNT1, HPGDS, SUMO3, NQO2, SDC2, ACOT9,
TGFB1, ANGPT1, TSPAN13, CA12, LXN, CCL8, NAT1, CA9, WTAP, CRYZ, TPM4, TNFAIP8, MAD2L1, CPVL, ETFA, ARMCX2, TSPYL5, FAM114A1, CD44, MFAP5, SKP1, MAMLD1, TMEM14B, CRLF3, TMSB15A,
IARS2, COX17, TSPAN6, BEX4, PYCARD, HBD, MFNG, IL18, ID1, FRZB, GCG, FASTKD2, NME4, PTPRC, DCN, PDGFRA, TFPI, HLTF, HSD11B2, ETFB, NVL, PPP1R3C, SNRNP25, ANGPTL2, HTRA1,
LCMT2, PIP5K1B, MXRA5, MRPL17, TRAPPC4, NFU1, CD40, APBB2, PUDP, ZDHHC4, PHACTR2, CEBPA, PLA2G2A, IMP3, NDUFAB1, CLTB, AZGP1, ICAM2, PSMA5, METTL9, RBP1

Down-regulated or lower (242):
OGT, HMOX1, GCLC, IGF2BP3, BASP1, OLFM4, TAF1D, CDKN1A, PPFIA1, DDX17, SERPINI1, PDE4DIP, ABCG2, GSDME, MX1, VPREB1, IRF9, PTN, PSAP, IL17RB, EHD3, CLU, NTRK2, ACTG2, SLC7A11,
IMPDH2, HMG20B, SPP1, SAT1, PLEKHA5, SCGB1D2, IKBKE, NPIPA1, SLC7A1, DNAJC6, KLHL24, TNIK, CYP4F3, PPIB, CSRP2, TKT, BCL6, NAV2, TPM2, MYBPC1, S100A2, STC2, UPF3A, RCBTB2, CYP2E1,
SPRR3, GATM, AP3D1, RSRP1, SLC22A4, MPDZ, UPF3B, DST, CCNL2, TOX, LGR5, DDIT3, GPM6B, SLC26A3, BAG3, TAPBP, LRIG1, ARGLU1, AADAC, CALB1, LYST, DDX5, ADH5, UBAP2, ZNF281,
TFF3, SLC36A1, FCGR3B, SNAP25, KRT13, SORBS2, CCL4, CD9, CLTA, BANK1, TRIP6, SCGB1A1, WIPI1, MKNK2, CACNA1D, MICAL3, ACSL5, PLXNB1, KLRK1, OGA, RUBCNL, AZU1, IRS2, MKNK1, SCPEP1,
LRP4, HMGCS2, BAG2, RELB, CHGB, DRC9, DACH1, PNISR, GOLGA8A, KRT5, EIF2S3, RCN1, MID1, OFD1, ATXN1, PBXIP1, UTP14A, CALCOCO1, DNAJB2, CCDC86, SIRT3, SLC12A2, GABARAPL1, DDIT4, ZDHHC11,
CANX, PENK, PLPP2, CCL18, FKBP11, NFIB, LAMP1, SGPL1, ATP8A1, SPOCK1, CSF3R, CES1, NPC2, KCTD7, IFI27, ARID4B, ZSWIM8, PRKCA, AMACR, VAMP1, KCNJ2, PDK4, GRHPR, SERPINA1, SQSTM1,
HEATR1, BMP4, SLC23A2, TARBP1, CNN1, DKK1, PAN2, GC, TP63, GPI, ENTPD1, PCK2, ALDH1A1, PSPC1, AKT3, CALML4, SORBS1, PILRB, SYBU, CYP4B1, PRTN3, DCLK1, DAAM2, KRT18, MYLIP,
AUTS2, FAM50A, SH3BP4, AKAP12, PPP1R15A, FBN2, MXI1, ROBO1, S100P, CDK5RAP3, PLCB4, TACSTD2, E2F2, KIF20A, TBX3, ISG15, IFI6, KRT23, PTCH1, NKG7, C5AR1, LRRFIP1, PRUNE2, PRNP, SCGB2A2,
RRBP1, MKRN1, VAT1, BCL2L2, CADPS2, MELK, SERPINB2, ZBTB18, CPA3, MMP7, SLC3A2, ATF4, CAPN3, KRT6A, CXCL13, WDR19, MS4A3, PEBP1, BCAT1, ZMAT3, GRIA2, ASNS, MCOLN1, SLC1A4, PLTP,
EEF2, HERPUD1, ALDH3A1, SORL1, TAC1, RALBP1, RNF167, TM6SF1, PSAT1, SFTPB, BIK, IGFBP2, SYT1, NTS, GSR, EYA2, AGTR1
